# etodolac-2254

Organism: Homo sapiens
Source: Harmonizome dataset CMAP Signatures of Differentially Expressed Genes for Small Molecules
Set type: small molecule perturbation
Association: gene-small molecule associations by differential expression of gene following small molecule perturbation
Measurement: gene expression by microarray

Increased expression (98):
- AAGAB (alpha and gamma adaptin binding protein)
- ADH6 (alcohol dehydrogenase 6 (class V))
- ADRA1A (adrenoceptor alpha 1A)
- AKR1C1 (aldo-keto reductase family 1 member C1)
- AKR1C2 (aldo-keto reductase family 1 member C2)
- AKT2 (AKT serine/threonine kinase 2)
- ALOX15 (arachidonate 15-lipoxygenase)
- AMH (anti-Mullerian hormone)
- ARHGEF17 (Rho guanine nucleotide exchange factor 17)
- ATP2A3 (ATPase sarcoplasmic/endoplasmic reticulum Ca2+ transporting 3)
- BAIAP3 (BAI1 associated protein 3)
- BCAM (basal cell adhesion molecule (Lutheran blood group))
- C1orf54 (chromosome 1 open reading frame 54)
- C2orf72 (chromosome 2 open reading frame 72)
- CACNB1 (calcium voltage-gated channel auxiliary subunit beta 1)
- CCDC40 (coiled-coil domain 40 molecular ruler complex subunit)
- CD58 (CD58 molecule)
- CDK19 (cyclin dependent kinase 19)
- CIDEC (cell death inducing DFFA like effector c)
- CREM (cAMP responsive element modulator)
- DAB2 (DAB adaptor protein 2)
- DMBT1 (deleted in malignant brain tumors 1)
- DOCK10 (dedicator of cytokinesis 10)
- ETV5 (ETS variant transcription factor 5)
- EXPH5 (exophilin 5)
- FBXW10B (F-box and WD repeat domain containing 10B)
- FGFR2 (fibroblast growth factor receptor 2)
- FLT3LG (fms related receptor tyrosine kinase 3 ligand)
- FRMD1 (FERM domain containing 1)
- FST (follistatin)
- GAB1 (GRB2 associated binding protein 1)
- GJD2 (gap junction protein delta 2)
- GOSR1 (golgi SNAP receptor complex member 1)
- GPM6B (glycoprotein M6B)
- GREB1L (GREB1 like retinoic acid receptor coactivator)
- GRIA3 (glutamate ionotropic receptor AMPA type subunit 3)
- GZMK (granzyme K)
- HCFC1 (host cell factor C1)
- HEYL (hes related family bHLH transcription factor with YRPW motif like)
- HSPB6 (heat shock protein family B (small) member 6)
- HYAL4 (hyaluronidase 4)
- IKZF1 (IKAROS family zinc finger 1)
- IL1RAP (interleukin 1 receptor accessory protein)
- ITGAL (integrin subunit alpha L)
- KCNAB3 (potassium voltage-gated channel subfamily A regulatory beta subunit 3)
- KCNG1 (potassium voltage-gated channel modifier subfamily G member 1)
- KDM4B (lysine demethylase 4B)
- KLF3 (KLF transcription factor 3)
- KMT2A (lysine methyltransferase 2A)
- LTBP4 (latent transforming growth factor beta binding protein 4)
- LYZ (lysozyme)
- MAFF (MAF bZIP transcription factor F)
- MAP2 (microtubule associated protein 2)
- MON2 (MON2 regulator of endosome-to-Golgi trafficking)
- MTHFR (methylenetetrahydrofolate reductase)
- NCOR2 (nuclear receptor corepressor 2)
- NHERF2 (NHERF family PDZ scaffold protein 2)
- NPRL2 (NPR2 like, GATOR1 complex subunit)
- NR0B2 (nuclear receptor subfamily 0 group B member 2)
- PBXIP1 (PBX homeobox interacting protein 1)
- PCDH12 (protocadherin 12)
- PDE11A (phosphodiesterase 11A)
- PI4K2A (phosphatidylinositol 4-kinase type 2 alpha)
- PKD1L1-AS1 (PKD1L1 antisense RNA 1)
- PKNOX2 (PBX/knotted 1 homeobox 2)
- PRB1 (proline rich protein BstNI subfamily 1)
- PRELP (proline and arginine rich end leucine rich repeat protein)
- PRKCA (protein kinase C alpha)
- PTGS1 (prostaglandin-endoperoxide synthase 1)
- RAD52 (RAD52 DNA repair protein)
- RAPGEF5 (Rap guanine nucleotide exchange factor 5)
- RPS4Y1 (ribosomal protein S4 Y-linked 1)
- RPS6KA2 (ribosomal protein S6 kinase A2)
- RUNX1 (RUNX family transcription factor 1)
- RUSC2 (RUN and SH3 domain containing 2)
- S100A8 (S100 calcium binding protein A8)
- SAA3P (serum amyloid A3, pseudogene)
- SARDH (sarcosine dehydrogenase)
- SLC12A4 (solute carrier family 12 member 4)
- SLC2A3 (solute carrier family 2 member 3)
- SLC7A2 (solute carrier family 7 member 2)
- SMG6 (SMG6 nonsense mediated mRNA decay factor)
- SNX13 (sorting nexin 13)
- SRGN (serglycin)
- STAC (SH3 and cysteine rich domain)
- STEAP4 (STEAP4 metalloreductase)
- SYN3 (synapsin III)
- TCF4 (transcription factor 4)
- TCN1 (transcobalamin 1)
- TIMP3 (TIMP metallopeptidase inhibitor 3)
- TNFRSF13B (TNF receptor superfamily member 13B)
- TNFRSF25 (TNF receptor superfamily member 25)
- TP53I11 (tumor protein p53 inducible protein 11)
- UCP1 (uncoupling protein 1)
- USB1 (U6 snRNA biogenesis phosphodiesterase 1)
- VCAN (versican)
- ZNF235 (zinc finger protein 235)
- ZNF821 (zinc finger protein 821)

Decreased expression (99):
- A4GALT (alpha 1,4-galactosyltransferase (P1PK blood group))
- ABCA7 (ATP binding cassette subfamily A member 7)
- ACADS (acyl-CoA dehydrogenase short chain)
- ALG12 (ALG12 alpha-1,6-mannosyltransferase)
- APOLD1 (apolipoprotein L domain containing 1)
- ARRB2 (arrestin beta 2)
- B3GALT4 (beta-1,3-galactosyltransferase 4)
- B9D2 (B9 domain containing 2)
- BAG4 (BAG cochaperone 4)
- BEGAIN (brain enriched guanylate kinase associated)
- CACNA1H (calcium voltage-gated channel subunit alpha1 H)
- CACNA2D2 (calcium voltage-gated channel auxiliary subunit alpha2delta 2)
- CALML5 (calmodulin like 5)
- CAMK4 (calcium/calmodulin dependent protein kinase IV)
- CCDC134 (coiled-coil domain containing 134)
- CCNT1 (cyclin T1)
- CCP110 (centriolar coiled-coil protein 110)
- CD83 (CD83 molecule)
- CHRNA9 (cholinergic receptor nicotinic alpha 9 subunit)
- CLDN1 (claudin 1)
- CRIP1 (cysteine rich protein 1)
- CST6 (cystatin E/M)
- CUZD1 (CUB and zona pellucida like domains 1)
- CYP26A1 (cytochrome P450 family 26 subfamily A member 1)
- DEAF1 (DEAF1 transcription factor)
- DGAT1 (diacylglycerol O-acyltransferase 1)
- DGCR11 (DiGeorge syndrome critical region gene 11)
- DNAH17 (dynein axonemal heavy chain 17)
- EDC4 (enhancer of mRNA decapping 4)
- EHMT1 (euchromatic histone lysine methyltransferase 1)
- EMSY (EMSY transcriptional repressor, BRCA2 interacting)
- EPPK1 (epiplakin 1)
- ERCC4 (ERCC excision repair 4, endonuclease catalytic subunit)
- ERCC6 (ERCC excision repair 6, chromatin remodeling factor)
- EXOC6B (exocyst complex component 6B)
- FBXW12 (F-box and WD repeat domain containing 12)
- FOXI1 (forkhead box I1)
- GCNT2 (glucosaminyl (N-acetyl) transferase 2 (I blood group))
- GNG13 (G protein subunit gamma 13)
- GNG4 (G protein subunit gamma 4)
- GPR143 (G protein-coupled receptor 143)
- GRAMD1C (GRAM domain containing 1C)
- GRPR (gastrin releasing peptide receptor)
- H2AC16 (H2A clustered histone 16)
- H4C1 (H4 clustered histone 1)
- HOXC10 (homeobox C10)
- IDI2-AS1 (IDI2 antisense RNA 1)
- ITGA3 (integrin subunit alpha 3)
- KIAA0894
- KREMEN2 (kringle containing transmembrane protein 2)
- LARP6 (La ribonucleoprotein 6, translational regulator)
- LRP5L (LDL receptor related protein 5 like (pseudogene))
- MAP3K6 (mitogen-activated protein kinase kinase kinase 6)
- METTL8 (methyltransferase 8, tRNA N3-cytidine)
- MRNIP (MRN complex interacting protein)
- MRPL41 (mitochondrial ribosomal protein L41)
- MSI1 (musashi RNA binding protein 1)
- PAFAH1B2 (platelet activating factor acetylhydrolase 1b catalytic subunit 2)
- PCDHB13 (protocadherin beta 13)
- PDPR (pyruvate dehydrogenase phosphatase regulatory subunit)
- PGGHG (protein-glucosylgalactosylhydroxylysine glucosidase)
- PHC3 (polyhomeotic homolog 3)
- PIGN (phosphatidylinositol glycan anchor biosynthesis class N)
- PIGQ (phosphatidylinositol glycan anchor biosynthesis class Q)
- PIK3R2 (phosphoinositide-3-kinase regulatory subunit 2)
- PLA2G10 (phospholipase A2 group X)
- PLEKHA2 (pleckstrin homology domain containing A2)
- PLEKHB1 (pleckstrin homology domain containing B1)
- PMEL (premelanosome protein)
- POM121 (POM121 transmembrane nucleoporin)
- PRODH (proline dehydrogenase 1)
- PRRG2 (proline rich and Gla domain 2)
- PYHIN1 (pyrin and HIN domain family member 1)
- RAB3A (RAB3A, member RAS oncogene family)
- RASL11B (RAS like family 11 member B)
- RNF19A (ring finger protein 19A, RBR E3 ubiquitin protein ligase)
- S100A9 (S100 calcium binding protein A9)
- SEMA4D (semaphorin 4D)
- SLC30A3 (solute carrier family 30 member 3)
- SLC3A1 (solute carrier family 3 member 1)
- SLIT2 (slit guidance ligand 2)
- SNTA1 (syntrophin alpha 1)
- STON1 (stonin 1)
- SUZ12P1 (SUZ12 pseudogene 1)
- TBC1D2 (TBC1 domain family member 2)
- TCTN2 (tectonic family member 2)
- TIGD6 (tigger transposable element derived 6)
- TMEM242 (transmembrane protein 242)
- TNS2 (tensin 2)
- TPK1 (thiamin pyrophosphokinase 1)
- TRAF2 (TNF receptor associated factor 2)
- TRAPPC14 (trafficking protein particle complex subunit 14)
- TSNAXIP1 (translin associated factor X interacting protein 1)
- UNC93B1 (unc-93B1 regulator of TLR signaling)
- VEGFB (vascular endothelial growth factor B)
- WDR62 (WD repeat domain 62)
- XRCC3 (X-ray repair cross complementing 3)
- ZNF652 (zinc finger protein 652)
- ZNF76 (zinc finger protein 76)
